Clonidine (hydrochloride)_MIA PaCa-2
Homo sapiens, Harmonizome dataset Tahoe Therapeutics Tahoe 100M Perturbation Atlas

Clonidine (hydrochloride) perturbation in MIA PaCa-2 cell line (Tahoe Therapeutics)

Set type: drug perturbation
Association: gene-drug perturbation associations by differential expression of gene following drug perturbation
Measurement: gene expression by RNA-seq

Increased expression (100):
PTMA, TMSB4X, HSP90AB1, RPS12, DST, B2M, CAPRIN2, ARHGAP5, KTN1, HNRNPA2B1, HLA-B, BCAR3, MYH9, HSP90B1, RPL26, RUNX1, SET, HNRNPU, TPT1, RPS3, TXNIP, NFAT5, RPL37A, WWTR1, RPL12,
RASSF8, RPL36, RPL37, HSPD1, TPI1, RPL23, NAP1L1, SLC38A2, DNAJC5, PRRC2C, EIF2AK2, TPM3, NUCKS1, STAT1, IFI6, ITGB1, HLA-A, ZNF644, ENO2, DDX41, RPS2, ARL4C, PTP4A2, UBE2E3, VCL,
TSR1, NFKBIA, NR2F1, SMURF1, ITPR3, MACF1, RPL34, OPTN, INTS6, PLK2, RPS17, PLEC, PPP1R15A, PLEKHA4, NCEH1, SPTAN1, YME1L1, CALM2, SLK, KLF6, EIF1, PDIA6, SRSF5, AKAP9, IFIT1,
GOLGB1, S100A9, BNIP3L, SYNE2, TTC3, SQSTM1, RPL3, PFN1, RFFL, LYST, ARPC1B, CPNE1, CSNK1A1, PABPN1, CEP290, MKLN1, CAMTA1, SFTPA2, DNAAF9, BDP1, IFIT3, RPL36A, GOLGA4, SON, IER2

Decreased expression (100):
- GAPDH (glyceraldehyde-3-phosphate dehydrogenase)
- TXNRD1 (thioredoxin reductase 1)
- GPRC5A (G protein-coupled receptor class C group 5 member A)
- ASAP1 (ArfGAP with SH3 domain, ankyrin repeat and PH domain 1)
- RAI1 (retinoic acid induced 1)
- GBE1 (1,4-alpha-glucan branching enzyme 1)
- ZMYND8 (zinc finger MYND-type containing 8)
- IGF2BP3 (insulin like growth factor 2 mRNA binding protein 3)
- TNFRSF10D (TNF receptor superfamily member 10d)
- WARS1 (tryptophanyl-tRNA synthetase 1)
- LOC112694756 (uncharaterized LOC112694756)
- BMERB1 (bMERB domain containing 1)
- FLNB (filamin B)
- ERO1A (endoplasmic reticulum oxidoreductase 1 alpha)
- POTEF (POTE ankyrin domain family member F)
- FTL (ferritin light chain)
- EMP1 (epithelial membrane protein 1)
- NAMPT (nicotinamide phosphoribosyltransferase)
- USP34 (ubiquitin specific peptidase 34)
- SRGAP1 (SLIT-ROBO Rho GTPase activating protein 1)
- RTN4 (reticulon 4)
- SBF2 (SET binding factor 2)
- RABGEF1 (RAB guanine nucleotide exchange factor 1)
- TP63 (tumor protein p63)
- TAS2R14 (taste 2 receptor member 14)
- TM4SF1 (transmembrane 4 L six family member 1)
- PRKRIP1 (PRKR interacting protein 1)
- DLG1 (discs large MAGUK scaffold protein 1)
- SERPINB9 (serpin family B member 9)
- UPP1 (uridine phosphorylase 1)
- SCD (stearoyl-CoA desaturase)
- RAB7A (RAB7A, member RAS oncogene family)
- RPL5 (ribosomal protein L5)
- PSD3 (pleckstrin and Sec7 domain containing 3)
- GCNT2 (glucosaminyl (N-acetyl) transferase 2 (I blood group))
- AGAP1 (ArfGAP with GTPase domain, ankyrin repeat and PH domain 1)
- IMMP2L (inner mitochondrial membrane peptidase subunit 2)
- POM121C (POM121 transmembrane nucleoporin C)
- CDCP1 (CUB domain containing protein 1)
- POLR2A (RNA polymerase II subunit A)
- EEF2 (eukaryotic translation elongation factor 2)
- PRDX1 (peroxiredoxin 1)
- EHBP1 (EH domain binding protein 1)
- TAPBP (TAP binding protein)
- ANXA1 (annexin A1)
- CD44 (CD44 molecule (IN blood group))
- SHC1 (SHC adaptor protein 1)
- NAV2 (neuron navigator 2)
- GSK3B (glycogen synthase kinase 3 beta)
- SEMA3C (semaphorin 3C)
- TTC28 (tetratricopeptide repeat domain 28)
- S100A10 (S100 calcium binding protein A10)
- TIMP1 (TIMP metallopeptidase inhibitor 1)
- SPRY4 (sprouty RTK signaling antagonist 4)
- MAP3K2 (mitogen-activated protein kinase kinase kinase 2)
- HSPA9 (heat shock protein family A (Hsp70) member 9)
- RBM25 (RNA binding motif protein 25)
- DOCK11 (dedicator of cytokinesis 11)
- DPYD (dihydropyrimidine dehydrogenase)
- AK4 (adenylate kinase 4)
- BABAM2 (BRISC and BRCA1 A complex member 2)
- CEP170 (centrosomal protein 170)
- DNER (delta/notch like EGF repeat containing)
- LOXL2 (lysyl oxidase like 2)
- AP3B1 (adaptor related protein complex 3 subunit beta 1)
- BCAS3 (BCAS3 microtubule associated cell migration factor)
- ACTG1 (actin gamma 1)
- MCTP1 (multiple C2 and transmembrane domain containing 1)
- MKI67 (marker of proliferation Ki-67)
- KMT2E (lysine methyltransferase 2E (inactive))
- KCMF1 (potassium channel modulatory factor 1)
- GNGT1 (G protein subunit gamma transducin 1)
- GAN (gigaxonin)
- MTHFD1L (methylenetetrahydrofolate dehydrogenase (NADP+ dependent) 1 like)
- RAPGEF6 (Rap guanine nucleotide exchange factor 6)
- DNTTIP1 (deoxynucleotidyltransferase terminal interacting protein 1)
- PODXL (podocalyxin like)
- BRAF (B-Raf proto-oncogene, serine/threonine kinase)
- NBEAL1 (neurobeachin like 1)
- SPRED2 (sprouty related EVH1 domain containing 2)
- HMOX1 (heme oxygenase 1)
- PHLDB2 (pleckstrin homology like domain family B member 2)
- NT5E (5'-nucleotidase ecto)
- NF1 (neurofibromin 1)
- CSMD3 (CUB and Sushi multiple domains 3)
- TNFRSF10B (TNF receptor superfamily member 10b)
- NFATC3 (nuclear factor of activated T cells 3)
- PGK1 (phosphoglycerate kinase 1)
- SLC20A1 (solute carrier family 20 member 1)
- GARS1 (glycyl-tRNA synthetase 1)
- FTH1 (ferritin heavy chain 1)
- CNOT2 (CCR4-NOT transcription complex subunit 2)
- BCKDHB (branched chain keto acid dehydrogenase E1 subunit beta)
- KDM5B (lysine demethylase 5B)
- RLF (RLF zinc finger)
- THSD4 (thrombospondin type 1 domain containing 4)
- MIS18BP1 (MIS18 binding protein 1)
- LRBA (LPS responsive beige-like anchor protein)
- YBX1 (Y-box binding protein 1)
- ADARB1 (adenosine deaminase RNA specific B1)
